# CRLS1

Organism: Homo sapiens
Source: CM4AI KOLF21J CRISPRi Gene Perturbation Atlas, Harmonizome

Up-regulated genes (235):
SRI PDCD1 FKBP1C GSTA2 BATF3 CD58 SNRNP25 ROM1 TH C4B LHX2 KCNE2 TRIM7 GON7 SLC22A11 GCSH FRMD7 FOLR2 HLA-DQB1 CCN5 XRCC1 CDC42EP1 MRC2 GATA6 PCSK9
NPAP1 HMGCLL1 CYP20A1 GLRA3 CAMK2N1 DUOXA1 NEUROD4 ANO4 DEFB134 LRRC53 ALDH3A1 PRKAG2 TBC1D20 RGL3 FABP1 DGUOK ANKRD40CL CYBB ASB11 CSRP1 TBC1D3L FZD1 NLRP6 ACTA2 TSC22D3
ICAM2 PPP3CC MYO5A TMEM163 KIF12 NDRG1 SMIM31 CISH RTL8C NOTCH3 TLR6 CETN3 GRAMD1A EBF2 SPMIP8 ANKRD62 ACSM5 DIPK1C BAD LIPJ KATNB1 PRR18 DNAAF8 ZNRF4 DNAJC5B
CCN6 ERF SLC39A12 PSENEN SMARCB1 XCL1 BARHL1 ZNF629 CLEC4D BOLL DAND5 SLC35H1 GFAP FGF9 HKDC1 KCNV1 HUS1B GABRR2 SCGB1A1 NPIPB8 LIX1L CIROP CIMAP1D PCDHB12 SMCO3
GH1 ITGA8 MTF2 KAZALD1 SLC22A16 HPX GJA5 ACBD3 BARHL2 PNMA5 ZMPSTE24 GRIN2D KLHL33 ERVV-2 PXDC1 RAB32 TBC1D10C C1orf198 MFAP3L ZNF99 TMEM179B HMOX1 CCDC124 GLG1 OR51I2
CALML6 TNFRSF13B PARVG MC5R UTS2R SP6 CEBPE GOLGA6A OR10G3 IL4R NPM2 SPDYC TCN1 ARMCX1 RSPH4A LMBRD2 CARNS1 LRRC24 CCDC198 PNLIPRP1 RPL12 TRAPPC3L NIPAL4 IGFL3 WASF3
C3orf80 ERP29 SLCO1C1 ZYX IL36R ACKR3 TMEM184A OR51B5 LEKR1 TMC3 LTB4R2 PLA2G4D ZFAND2B PCDHA8 MLXIP HLA-DRA NOTCH2 SQOR UQCRH SOX14 DQX1 UBE2L5 NPR3 CRY2 HACL1
ADORA3 GTF2B TMEM225B APOBEC1 HNF1A DMRT1 MLX PCDHA13 ATP5MC2 METTL3 MSR1 SH2D6 ABCA10 PCDHGB4 KCNK15 DNTT TNFRSF14 FOXC1 RNF168 LAPTM5 FAM25A CTH SCPPPQ1 IGSF9B KLHL26
PCDH8 ADGRF3 VRTN MAP4 EDN3 BTNL9 DRAP1 MYOG VWA3B FKBP6 SIN3A CHI3L2 DCAF15 ZNF284 SLC12A3 GNAT2 TMEM217 ABCD2 TDO2 CIROZ CAPN14 AIPL1 TAF7L H3C13 HRCT1
ASB5 FGF4 GREM1 FOXI2 LASP1NB MNX1 FAM90A1 REELD1 H2AJ MR1
